Organism: Homo sapiens
Source: Harmonizome dataset Tahoe Therapeutics Tahoe 100M Perturbation Atlas
Set type: drug perturbation
Association: gene-drug perturbation associations by differential expression of gene following drug perturbation
Measurement: gene expression by RNA-seq

Increased expression (100):
FGFR2, NFIB, PDGFC, SRRM2, MEOX2, BOC, COL1A2, RANBP17, HNRNPA1, PEG10, OGA, PTMA, FBXL7, MEST, CALR, NPM1, GAPDH, HNRNPA2B1, PABPC1, MGP, PDIA3, RPS6, HSP90B1, NFIA, APBB2,
SSBP2, ZNF608, MATR3, PBX3, UTRN, KAZN, ZBTB20, MACF1, B3GALT1, ARHGAP21, EEF1A1, HOXA3, GSE1, KHDRBS1, MYH9, PRKDC, RPL13A, RNF145, P4HB, SHROOM3, SMYD3, RAD51B, RPS20, ZNF292, BAZ1B,
ARL15, SF3B2, EEF2, ANKRD11, B2M, BCAS3, SET, DIPK2A, FBXL17, PRRC2C, RPS3, PDIA6, NCOR2, TMSB4X, RPLP0, ZNF148, PPFIBP1, YWHAZ, HIPK2, HIP1, TNS3, TPT1, FCHSD2, WWOX, SMC1A,
ATRNL1, USP9X, LNX1, OSBPL10, MLEC, ARID1A, VEGFA, HELLS, RPL8, YBX1, EEF1G, MPRIP, CNOT4, LRBA, RBM33, PDE4B, HYOU1, ARB2A, HSP90AB1, LOC112694756, MMS22L, NACA, EYA1, HNRNPM, TMED9

Decreased expression (100):
VIM, GBE1, IER3, TEAD1, PRKG1, FNDC3B, AFF4, SCD, FNIP1, MYOF, SEPTIN11, IGF2R, HSPA5, RAB7A, FRMD6, PDK4, HMGA1, PDE4D, ARIH1, NFAT5, KDM5B, HMGA2, ITGB1, TRPM7, ANO6,
SLC2A3, RPS24, SPRY4, TPK1, RAI1, DENND5A, SENP6, KDM4C, HNRNPK, MXI1, CREM, THSD4, PHLDA1, TRIM9, INTS6, ARHGAP12, RFX2, CTBP2, RBPJ, RCOR1, HSP90AA1, FBXO11, RYBP, ACSL4, SUPT3H,
ATP11A, SLC6A8, SPPL3, SLC38A2, MICU1, PHF3, SERTAD2, SMAP1, SKP1, SBF2, CHKA, ARID2, LINGO2, IMMP2L, CLMP, UVRAG, JAM3, TFRC, SHISA3, DDIT4, LRPPRC, IGF2BP2, BRWD1, UBAP2, ATP2A2,
BAZ1A, CLIP1, HMGB1, THBS1, ATP6V1H, PPP2CB, GAS2L3, IRF2BP2, TMEM45A, CLTC, FLNB, COL5A2, IGF2, SNX14, ATXN2, IPO7, ARHGAP19, NUFIP2, PRLR, ZCCHC7, NR4A2, LARS1, ADIPOR2, SOX4, SERPINB6

Set: Cabozantinib (S-malate)_AN3 CA
Cabozantinib (S-malate) perturbation in AN3 CA cell line (Tahoe Therapeutics)
